Gene list: CPC017 MCF7 24H-psb 11-10.0
Species: Homo sapiens
Database: Enrichr library LINCS L1000 Chem Pert
Set type: genes differentially expressed after treatment with a drug or compound
Resource: https://clue.io/

Up-regulated or higher (20):
- ACTL6B (actin like 6B)
- AK2 (adenylate kinase 2)
- AMDHD2 (amidohydrolase domain containing 2)
- APEH (acylaminoacyl-peptide hydrolase)
- ARHGAP28 (Rho GTPase activating protein 28)
- C14orf93 (chromosome 14 open reading frame 93)
- CA14 (carbonic anhydrase 14)
- CCL18 (C-C motif chemokine ligand 18)
- CEP76 (centrosomal protein 76)
- CHML (CHM like Rab escort protein)
- DDB1 (damage specific DNA binding protein 1)
- GJD2 (gap junction protein delta 2)
- IL16 (interleukin 16)
- IPO7 (importin 7)
- MPZL1 (myelin protein zero like 1)
- PGAM1 (phosphoglycerate mutase 1)
- SEC23A (SEC23 homolog A, COPII component)
- TAPBPL (TAP binding protein like)
- TIMM9 (translocase of inner mitochondrial membrane 9)
- TXNRD1 (thioredoxin reductase 1)

Down-regulated or lower (18):
SLC30A10, ZSCAN12, SIKE1, RNASEH2A, PLP1, AAK1, SLC22A1, NR2C2, SLC3A2, CALM1, WDR26, DNTTIP2, CTDSP1, TRIB3, ZYX, CIB2, SLC38A6, PLXNA1
